Organism: Homo sapiens
Source: DSigDB
Evidence: expression signature from Connectivity Map microarrays

Down in HL60 cells (8):
- ITGA4 (integrin subunit alpha 4)
- CD46 (CD46 molecule)
- DDX3X (DEAD-box helicase 3 X-linked)
- TSN (translin)
- MAT2A (methionine adenosyltransferase 2A)
- VAMP3 (vesicle associated membrane protein 3)
- ERLIN1 (ER lipid raft associated 1)
- API5 (apoptosis inhibitor 5)

Up in HL60 cells (4):
LINC00273, PAX8, RPS11, S100A12

Compound: tinidazole
